Organism: Homo sapiens
Source: Enrichr library L1000 Kinase and GPCR Perturbations
Set type: genes differentially expressed after knockdown, knockout, mutation or overexpression of the named gene
Resource: https://clue.io/

Up-regulated or higher (300):
ROS1, CROCCP3, SCCPDH, ANO2, POU6F2, TUBA8, RTCA, RFX1, ABCD1, STAM2, GPR68, FAM106A, SNTG2, POU2F1, FOXO4, CATSPERG, LZTS1, PDPK1, CCL8, LINC01565, HMBS, RPL41, CRKL, RIT2, PPY2P,
RPL7A, TRAF4, CNR1, NTRK3, GPR45, CEP41, LAMC3, DLEC1, TTPAL, TMEM151B, WSCD2, GABRQ, CTC1, NDUFV2, BTG3, MAGIX, AAMDC, KLF9, DENND3, TRBC2, NCR1, PRKN, FN3K, HR44, YWHAZ,
SLC4A1, IBTK, ANKRD34C, ATP6V1B1, QTRT1, MMP27, ZNF226, MGAT3, ZNF816, KLHL21, CNIH3, MCOLN1, KLHL4, CFLAR, NR5A1, C5AR2, TXNRD1, HS6ST1, ADGRD2, RAB9A, SIRT5, HNF4A, RALGPS1, ULK1, LOC92249,
PDE4A, FAM13C, NDUFAF5, STATH, CASP2, RPS15, GLRX, HTN1, OSBPL7, KLRF1, TSC22D3, OTOF, LINC00115, CACNA1I, PLAAT2, ZFHX2, PVR, GPC1, TRPM3, ZNF174, BFSP1, SPAM1, KIR2DL1, PTPN14, ST8SIA3,
KCNC2, CLCN4, PLA2G5, CDC14A, TMEM238L, RCVRN, ALK, CUEDC1, TFDP2, SMIM8, VENTX, DDA1, MRPS14, PSMD5, SEC31B, CD22, HOXD11, PROZ, CCDC121, ZCCHC4, AGTR2, SLC6A4, FZD7, SNX29, UTS2,
KRT19P2, RIOK3, AATF, UMOD, MAPRE3, DNAJC6, NGB, BAIAP2, BCL2L2, PHF11, PTMS, NAT8B, MAPK8IP3, LINC02249, LOC100507619, NFKBIB, DIP2A, SLC25A14, SYT12, TRMT9B, TAPT1, TPT1, APOOL, PDHX, MAFK,
TMEM212, FLJ11710, KRT84, MRPL35, TRIM48, PDSS2, HDAC11, RABGGTB, RFXAP, IVD, TUFT1, LLGL2, ACOT11, NECTIN2, DAP3, PDE6A, TRDV3, RER1, FBXL8, RPLP0, RBM12B-AS1, GLYAT, RNF103, SLC26A1, THAP3,
STEEP1, GLRA2, BMX, MGC4859, FAM182A, DUX4L8, BCAT1, EIF4H, ARHGAP5, TFAP2A, EFNA1, GJA5, NEURL1, ATP12A, RPL23A, CCPG1, LOC100505960, USP22, OSBP2, SAP30BP, CCT3, MSRB2, ZNF282, CPA1, DOT1L,
TUT1, ZNF484, PMM1, RPL35A, SLCO2B1, ADAMTS7, VPS13B, RAB40B, TBC1D8, COQ8A, HOXD10, SLC24A1, OR5I1, CEBPE, BRF2, MYO9B, RRAGD, GARNL3, EPS15L1, SPART, PUM1, CADM3, SAFB, LRP2BP, CCL27,
PPP2CB, ZFAND6, MNAT1, ADGRB1, MISP, EMX1, CCDC88C, S1PR2, DCAF1, SPAG6, PNMA3, LINC01587, SMAD5, LGALS13, ZNF692, SLC4A5, SLC26A3, MRPS10, SMAD2, ARHGAP35, WDR74, POU3F3, EFNA3, YIPF4, CTNNA1,
NDUFA5, RPE65, MAGEA11, UROD, RPL8, TP53AIP1, TTC21B, RPS10, RPS4X, ESRRA, KCNV1, PKNOX2, SCN1A, MDN1, PDK2, POLR2A, METTL5, LOC100130741, NDUFS2, REPS1, KRTAP1-3, ARPIN, ZBTB7B, RPL7, ATXN3,
TMEM106C, NMUR1, PAPPA2, GNG13, RPS18, DISC1, PRPF6, HLCS, MASP2, PRKAG2, BTK, SAMD9, BBS10, HCG26, PPP4R4, VWA8, USP18, DLK2, FAAP100, PAK4, SATB1, MAMLD1, VSTM4, IFI44L, CYSLTR2

Down-regulated or lower (300):
ABCF1, ABCF3, ADAP1, ADORA1, AGL, AK5, AKAP10, AKAP4, AKR7A3, AKT3, AP1S1, APOBEC2, APOBEC3C, APOL3, ARF3, ARHGAP1, ARID3B, ARID4B, ARSF, ART3, ASPM, ATG4B, ATP2C1, ATP6V1D, ATRN,
B4GALT2, BACE1, BBS7, BCL7C, BMP2K, C2CD5, CA5BP1, CACNG4, CALR, CAPN15, CBX2, CCDC87, CDK10, CDK17, CDK3, CDKN2AIP, CEP76, CLDN11, CNOT3, CNPY2, COPS7B, CPLANE1, CPT2, CREB1, CREG1,
CRYGB, CUZD1, CYP2C19, DCLK2, DCP1A, DGKQ, DKFZP434A062, DNAJA4, DNAJB4, DNAJB5, DPF1, E2F4, EFEMP2, EFNB1, EHD2, EIF2B1, EIF4EBP2, EIF5, ELF2, EML3, ENDOU, ENOPH1, EPB41L2, EPB41L3, ERF,
ERG28, ETV2, EXOSC9, F12, FAM114A1, FAM114A2, FAM163A, FANCA, FCMR, FGF23, FGF6, FGFR1, FMOD, FNBP1, FNTA, FOXH1, GAB1, GABRB2, GDF11, GIGYF2, GNAS, GPSM3, GSN-AS1, H3C7, HAPLN2,
HCFC1, HDAC4, HGH1, HIPK1, HMBOX1, HMGA2, HNRNPA3, HTR1D, ICMT, IDI1, IL25, INE1, INTS5, IRGC, ITGA5, ITGAE, ITGB1BP1, JPT2, KALRN, KATNB1, KDELR3, KERA, KIAA0485, KIAA1661, KIF15,
KIR2DS1, KIR2DS2, KIR2DS5, KLF12, KRT83, KSR1, LDHAL6B, LEMD3, LEPR, LGALS13, LIMS2, LMAN1L, LOC100130331, LOC100505650, LOC100505870, LPA, LPCAT3, LRP1B, LRRC14, LRRC41, LSM7, LTBR, LUZP4, LYPLA1, LYPLA2P1,
LZTR1, MALT1, MAN2A2, MCHR1, ME3, MED16, MED8, MGAT2, MGAT4B, MIF, MLN, MMP26, MRPS11, MRPS15, MTHFR, MYO10, MYO1C, NACA2, NCKIPSD, NCOR1, NDUFB1, NDUFS7, NECAB3, NFKB1, NFKB2,
NFKBIA, NIN, NIPSNAP3B, NPDC1, NPY2R, NUP210, OAZ2, ODC1, OGG1, OMD, OR7E156P, OTUD3, P3H4, PAFAH1B1, PAX8, PCDHA2, PCGF2, PCNA, PIN1, PIN1P1, PKM, PLEKHA8P1, PMCH, POGLUT1, POLG2,
POLRMT, POU6F1, PPP2R1A, PPP5C, PRKACA, PRLH, PRR7, PSG2, PTGER4, PYHIN1, R3HDM4, RAD9A, RBMY2FP, RHOT2, RMND5B, RNF10, RNF220, RNFT2, RPP30, RTEL1, RUFY2, S100A4, S100G, SAMHD1, SCN11A,
SEMA6A, SH3BGRL3, SIPA1, SLC25A1, SLC25A31, SLC35B1, SLC35C1, SMG7, SMIM14, SMO, SMYD5, SNAI1, SNTA1, SNTB2, SNX19, SORBS3, SOX1, SPRED2, SRSF4, STK16, STMN1, STUB1, STX17, STYK1, SYDE1,
TADA3, TAF7, TAOK2, TBC1D10B, TBC1D29P, TBCE, TCP10L, TEDAR, TFR2, TGIF2, THAP11, THRAP3, TIPARP, TJP1, TMCO1, TMED1, TMEM123, TMEM50A, TOP3A, TOP3B, TRBV10-2, TREM2, TRIM26, TRIM32, TRPA1,
TRPC4AP, TSPAN32, TWF2, UBR4, UCP3, USB1, UTP14A, VIP, VWA7, WDR18, WIPF2, WNT8B, XPA, YBX1, YIPF1, YJU2, YTHDF3, ZDHHC18, ZFHX3, ZKSCAN3, ZNF154, ZNF223, ZNF324, ZNF384, ZNF609

Gene list: GPR4 knockdown 96h MCF7
